Experiment: linc1331 experiment 73
Species: Mus musculus
Database: LncRNA2Target, expression changes after lncRNA knockdown or overexpression

Genes that go up (2):
Ppcs, Zfp780b

Genes that go down (1):
- Tcea3 (transcription elongation factor A (SII), 3)
